Effect Upper-Respiratory Infection Cns GSE96870 1
Mus musculus, Enrichr library RNAseq Automatic GEO Signatures Mouse

Study: GSE96870
Set type: genes differentially expressed between conditions of a GEO RNA-seq study

Up-regulated or higher (250):
6430571L13Rik, Ablim1, Ablim3, Adcy1, Afap1l2, Ajm1, Akap7, Alms1, Als2, Amer3, Ankrd33b, Arhgap10, Arhgap26, Arhgef33, Arhgef7, Asph, Astn2, Atl2, Atp1a1, Atp2a3, Atp6ap1l, B3gnt5, Baiap2, Barhl1, Barhl2,
Bcl2l15, Bhlhe22, Boc, Btbd3, Btg1, Ca8, Cadm3, Cadps2, Calb1, Camk4, Casq2, Cbfa2t3, Cbln1, Cbln3, Ccdc120, Ccne2, Ccsap, Cdc42bpg, Cdkn1b, Celf1, Cep72, Cep76, Chd7, Chgb, Cited2,
Cldn12, Cnnm4, Cnot2, Cnpy1, Cnr1, Col18a1, Coro2b, Crhr1, Ctcf, Ctxn3, Cyth3, Dab2ip, Dact1, Dgkd, Dgkg, Dgkz, Dipk2a, Diras2, Dlgap1, Dner, Doc2b, Dpysl4, Dusp5, En2, Epb41,
Epha3, Exph5, Fam107b, Fat2, Frrs1l, Gabra1, Gabra6, Gabrd, Gad1, Galnt13, Gas1, Gdf10, Gnb5, Gng13, Gpm6a, Gpr22, Gprc5c, Gprin1, Grb7, Gria1, Grid2, Grin2c, Grm1, Gtpbp1, Hes3,
Homer3, Hpcal1, Icmt, Il16, Il22, Il22b, Inpp1, Inpp5a, Ipcef1, Itpr1, Jup, Kcnd2, Kcnip4, Kcnj12, Kcnj9, Kcnmb4, Kit, Kitl, Klhl23, LHFP, Lhx1, Lin7a, Lingo3, Lnx2, Lurap1,
Mamld1, Marveld2, Megf11, Mical2, Mindy2, Mmp24, Mpp3, Mrgprf, Mtcl1, Mybpc3, Myt1, Ndst3, Neb, Neurod1, Neurod2, Nfib, Nhlh2, Nptx1, Nrep, Nrg2, Nrk, Ntn1, Ntn4, Ocln, Ogfrl1,
Olfm1, Otx2, Pan3, Pard6g, Pax6, Pcp2, Pcp4, Pde3b, Pde5a, Pde9a, Phyhip, Pip5k1b, Pip5k1c, Pkib, Plcb3, Plcb4, Plch2, Plekhh3, Porcn, Ppfia4, Ppm1d, Ppp1r17, Prkcg, Prmt8, Ptpn2,
Ptprr, Pvalb, Pwwp2a, Rasgrp1, Rcan3, Rgl3, Rgs8, Rims4, Rnf112, Rnf123, Rnf19b, Ror1, Rora, Rps6ka1, Rtn4r, Sbk1, Scn2a, Sdc1, Sec14l1, Sel1l3, Septin11, Septin3, Sestd1, Shank3, Shf, Shisa6,
Sirpa, Slc17a7, Slc1a3, Slc1a6, Slc25a22, Slc66a2, Slc8a2, Snrk, Socs7, Sowahb, Sphkap, Sptbn2, St6galnac4, St8sia5, Strip2, Strn3, Svep1, Sycp1, Syt1, Tbc1d8, Tead4, Tecpr1, Tfap2b, Tiam1, Tmem132a,
Tmem178, Tmem200b, Tmem201, Tmem240, Tmem266, Trabd2b, Trhde, Trim62, Trmt9b, Trpc3, Tspan11, Usp3, Wnt7a, Wscd2, Zbtb18, Zbtb46, Zfp385b, Zfp385c, Zfp521, Zfpm2, Zic1, Zic2, Zic4, Zic5

Down-regulated or lower (250):
5031439G07Rik, AC109138.1, Ache, Adam33, Adamts5, Adamtsl4, Adcy5, Adcyap1r1, Adgra1, Adra1b, Adra2a, AI593442, Ak5, Anln, Apln, Arhgap6, Arhgef10, Arhgef28, Arhgef4, Arnt2, Asah2, Aspa, B3galt5, BC064078, Begain,
Bin1, Bmp2k, Bmp3, Bmper, Cacnb1, Card10, Carhsp1, Carns1, Casz1, Ccdc160, Ccdc184, Cdh13, Cdh19, Cdk18, Cdr2, Chrm2, Chrna4, Cldn10, Clgn, Clvs2, Cmip, Colgalt2, Cpm, Crtac1, Csf1,
Csgalnact1, Csk, Cyp2j6, Dapk1, Dbpht2, Dbx2, Dclk3, Dcun1d4, Dkk3, Dmrt2, Dmrt3, Dpysl3, Drgx, Ecel1, Edil3, Efcc1, Efna3, Efnb3, Elapor1, Elfn1, Endod1, Enpp4, Entpd3, Epb41l3, Ephb6,
Erbin, Esr1, Extl1, F2rl2, Fah, Fbxo7, Fgf10, Fgf13, Frzb, Fth1, Fxyd7, Gabra3, Gabrg3, Galnt16, Galnt6, Gcnt4, Gdpd2, Gfap, Gfra1, Gm1604a, Gm8113, Gna14, Gnas, Hacd2, Hapln2,
Hoxa6, Hoxa7, Hoxa9, Hoxb7, Hoxb8, Hoxb9, Hoxc6, Hoxc8, Hoxc9, Hoxd8, Hs3st5, Htr7, Iqsec3, Itgav, Kcnab2, Kcnd1, Kcnj10, Kcns3, Kcnt2, Kif7, Kifc3, Lgmn, Limk1, Lingo2, Litaf,
Lmo3, Lmx1b, Lrrc75b, Maged2, Map7, Ebf3, Mcf2, Mctp2, Met, Mgat4c, Mme, Mnx1, Mobp, Pfn2, Mpped1, Mrap2, Myrf, Ncs1, Nde1, Ndrg1, Nefh, Nefl, Nefm, Nhs, Nkd2,
Nkx6-1, Nms, Npc1, Nsmf, Nts, Oprk1, Or10ad1, Oscp1, Otof, Otud7b, Oxtr, P2rx5, Pam, Pcp4l1, Pcyt1b, Pdgfa, Pex5l, Phlda3, Pip4k2a, Plcl1, Pld2, Pld3, Plekhb1, Plpp1, Ppp2r2b,
Mbp, Prickle2, Prima1, Prss12, Psat1, Ptpn5, Ptprf, Pygb, Rapgef3, Rcbtb1, Rcn2, Reep1, Rerg, Retreg1, Rffl, Rgl1, Rhbdl3, Rhoq, Rassf4, Rnf157, Robo2, Rps6ka2, Rtkn, Rtn3, Rxfp1,
Sall1, Sall3, Scd1, Selenop, Septin9, Serpinb1b, Sertm2, Sgsm2, Sh3tc2, Shroom1, Shroom2, Skap2, Slc1a1, Slc1a2, Slc1a4, Slc29a3, Slc30a3, Slc35d3, Slc44a1, Slc6a5, Smim17, St3gal1, St6galnac3, Stat3, Stxbp6,
Sulf2, Susd2, Synm, Sypl1, Tbc1d5, Tbc1d9b, Tcerg1l, Tmem132b, Tmem255a, Tmem44, Tmem63a, Tnfaip8l3, Tnfrsf21, Trhr, Tshz2, Tspan12, Tvp23a, Uchl1, Ucn3, Vamp1, Vstm5, Vwa5a, Vxn, Zdhhc20, Zdhhc22
